Organism: Homo sapiens
Source: Enrichr library SysMyo Muscle Gene Sets
Set type: genes differentially expressed in disease samples or models against controls
Resource: http://sys-myo.rhcloud.com/

Up-regulated or higher (300):
AAAS ACTR6 AKR1A1 ALDH7A1 ALKBH6 ANAPC16 ANKH AP2S1 APOO ARL2 ATOX1 ATP5F1D ATP5ME ATP5MF ATP5MG ATP5MJ ATP5MK ATP5PF ATP6V0B BACC1 BCS1L BDKRB1 BPHL C12orf57 C1D
CABP1 CACYBP CAMK2N1 CAPG CARS2 CD81 CD99 CDK4 CDKN2A CFAP36 CFL1 CHCHD1 CHCHD2 CIAO2B CIB1 COA6 COL6A1 COL6A2 COMMD1 COMT COPE COQ3 COQ5 COX6B1 COXFA4L2
CSNK2B CTHRC1 CUTA CYC1 DAD1 DANCR DBI DCTN3 DCTPP1 DCXR DDT DDX41 DDX50 DDX56 DEGS1 DEMA1 DGUOK DGUOK-AS1 DMAC2 DNPH1 DPM1 DPM3 DPY30 DYNLL1 DYNLRB1
ECH1 EEF1AKMT1 EIF1AX EIF6 ELOB ELOC ELOF1 EMC4 ENG ENPP2 ERH EXOSC5 EXOSC8 FAM225A FBLN1 FBXO4 FDPS FKBP2 FKBP3 FLOT1 FN3KRP FOXRED1 FTL GFUS GON7
GSTO1 GTF2A2 GUSB HADH HDDC2 HINT1 HINT2 HLA-DRB1 HMGCL HMGN3 HNRNPD HNRNPM HOTAIRM1 HOXD8 HSD17B10 HSPA1A IDH3B IFI30 IFITM2 IFITM3 IFT20 IGFBP6 ILF3-DT ISLR ITGB1BP1
ITPRIP JAGN1 JPT1 JTB KNSTRN KRTCAP2 LAGE3 LAMTOR5 LINC00849 LOC100506248 LOC100507709 LOC100507714 LOC100996395 LOC100996658 LOC101060798 LOC550643 LRRC42 LSM10 LSM3 MAD2L2 MCRS1 MCUB MEA1 MED11 METTL5
MIEN1 MIF MORN2 MOXD1 MPC1 MPV17 MRPL1 MRPL18 MRPL24 MRPL46 MRPL51 MRPL53 MRPL58 MRPS21 MT1A MT1DP MT1E MT1F MT1JP MT1L MYL12B MYL6B NAGK NDUFA2 NDUFAF1
NDUFB2 NDUFB4 NDUFB8 NDUFC1 NDUFS2 NDUFS3 NEDD8 NHP2 NME1 NME1-NME2 NME4 NMNAT1 NRM NT5DC2 NUBP1 NUDT2 OST4 PCOLCE PEMT PFDN1 PGF PHB1 PHYH PLAUR PMF1
PMF1-BGLAP POLR1H POLR2F POLR2H POP5 PPP1CA PQBP1 PRDX2 PRELID1 PRMT6 PSENEN PSMA7 PSMB3 PSMB7 PSMB8 PSMG3 PXMP2 RABAC1 RBM34 RBPMS RBX1 RCN3 RNASEK RNASEK-C17orf49 RPF1
RPL35 RPL36AL RPLP2 RPP21 RPS15 RPS19BP1 RPS26 RPS27L RPS5 RTL8A RTL8C RUVBL2 S100A2 SAT2 SCNM1 SDF2 SELENBP1 SELENOK SERPING1 SH3BGRL3 SLC25A11 SLC25A33 SLC35A1 SLC37A4 SLC61A1
SLIRP SMDT1 SMOX SNAP25 SNRPA SNRPB SSNA1 SSR2 STEAP1B STX10 STX8 TBCB TEX30 TFPI2 TIMM17B TIMMDC1 TIMP1 TMEM14B TMEM18 TMEM60 TMSB10 TNFAIP8L2-SCNM1 TOMM6 TP53I3 TRAPPC1
TRAPPC2L TRAPPC4 TRAPPC5 TRMT112 TRUB2 TSTD1 UBE2S UQCC2 UQCR10 UROS USP39 UXT VAMP8 VDAC3 VKORC1 VPS25 VPS29 VPS72 WDR54 WDR74 WDR83OS YARS2 YIPF3 ZNF32 ZNHIT1

Gene list: MGS257 Human prim myoblast FSHD v healthy GSE26145
Study: GSE26145
